Organism: Homo sapiens
Source: Enrichr library LINCS L1000 Chem Pert
Set type: genes differentially expressed after treatment with a drug or compound
Resource: https://clue.io/

Up-regulated or higher (123):
DDC, SLC7A11, JUN, MAP1LC3B, GPX2, SOX2, IDI1, CBLB, PIP5K1B, SNN, PTPN12, OSBPL3, ADM, MMP10, CEMIP2, QPCT, KLHDC2, SWAP70, WIPI1, ANKRD10, ALDOC, H2BC12L, PRAME, KIF2C, PELI1,
IER5, SLC2A3, NEAT1, RCBTB2, INSIG1, BRD4, IFI6, GULP1, CALM1, JAG1, NEFM, SCGB1A1, H1-2, NFIL3, PHGDH, ASMTL, NDNF, TSPAN3, CLIC5, DUSP5, NPIPA1, FZD5, TUBB4B, CDKN1A, DAPK1,
DNAJC6, TKTL1, MYH10, CASP3, TUBB6, TUBA1A, TUFT1, NRG1, SNHG14, CTH, RBBP6, MAN1A1, DMBT1, BNIP3L, CORO1C, OGA, WASHC4, FN1, SLC38A2, CHAC1, SPTSSA, ASAH1, RRAGC, TUBB3, HMOX1,
SCD, SQSTM1, CES1, SFTPC, STXBP1, NEDD4L, GDF15, NCAM1, KDM3A, SELENOP, ISG15, H2BC12, BTG1, ANKRD12, NT5E, ENO2, TIPARP, RPS4Y1, ELF1, GM2A, PAPSS1, H2AC6, LDLR, HOOK2, MTSS1,
CDH1, EZR, BEX1, TUBB2A, DMXL2, GSTA4, AVPI1, POR, VSNL1, SRRM2, TRIB2, THBS1, TXNRD1, ROBO1, DDIT4, SAT1, BRD2, PSPH, PRUNE2, TSG101, BNIP3, CIRBP, PCDH9

Down-regulated or lower (179):
CA12, PIP, DECR1, IGKV4-1, HLA-DQB1, GZMA, MYL6B, IGF1, RARRES2, TSPAN4, COL8A2, G0S2, PTGIS, HSPE1, EFHD1, KDELR3, SFN, EFS, KRT19, SYNGR1, PDGFRL, ASPN, PPP1R14B, CCL21, SORL1,
MRPL11, TACSTD2, PYCR1, IGKC, NDRG2, FAP, TPSAB1, XBP1, LPAR1, GPR171, SCGB2A2, TSPO, RTN1, COL14A1, MRPL3, CPE, NKG7, ZNF423, PHB1, SCP2, PON2, HLA-DQA1, LEPR, CCL19, MMP7,
PLAC8, NIBAN1, JCHAIN, SNRPD1, PARP2, RNF167, IGFBP4, POLE2, GAS1, RPL31, TM4SF1, TCERG1, TMEM204, CD24, S100A9, SPON1, PCBD1, PRKCH, PPT1, TMEM109, HBB, ERG, EPB41L3, PLAAT4, GIMAP4,
CILP, PSMB8, PLBD1, C1S, DCN, SPARCL1, CD44, SLC5A6, LSM2, MECOM, S100A2, NME1, SPON2, CXCL13, ARHGDIB, DENND2D, KRT14, MRPS12, MGP, EFEMP2, ALOX5AP, PADI2, CTSF, CLU, FBLN1,
CCN3, STEAP3, ANK3, GNG11, ITM2A, MNDA, COL6A2, ADH1B, CXCL14, CDKN2C, SERHL2, TNFAIP6, TFPI2, FIS1, LSM5, MXRA5, BST2, SLC35F2, GOLT1B, KRT18, AK2, CLEC11A, TMEM97, EFEMP1, CX3CR1,
RGS5, KRT17, SPDEF, ADIRF, MRPL12, PLXNB2, CCL2, PCOLCE, C1R, IGLV3-19, WFDC1, IGFBP7, CFH, EML3, MRPS35, LYPD3, HSPB8, TAGLN2, DDR1, SUV39H1, ANXA1, CRABP2, FASN, BHLHE41, LOX,
STRA13, TRIP6, COL15A1, SERPINA1, KRT4, GZMK, IFRD2, MRPL19, NFIB, ANO1, TFAP2B, ITGAE, LRRC41, LAMA2, OGFOD3, TRIB3, VCAN, NNMT, CKLF, PERP, TGFB3, SRM, MRPL15, C1QBP, LHX2,
VTCN1, MRPS15, CNPY2, PTN

Set: LJP006 SKBR3 24H-BI-2536-10
